Organism: Homo sapiens
Source: Enrichr library LINCS L1000 Chem Pert
Set type: genes differentially expressed after treatment with a drug or compound
Resource: https://clue.io/

Up-regulated or higher (113):
- GNL3LP1 (G protein nucleolar 3 like pseudogene 1)
- PLEKHH3 (pleckstrin homology, MyTH4 and FERM domain containing H3)
- ERAP1 (endoplasmic reticulum aminopeptidase 1)
- PKP3 (plakophilin 3)
- CD40 (CD40 molecule)
- ENDOU (endonuclease, poly(U) specific)
- BBS4 (Bardet-Biedl syndrome 4)
- DTNA (dystrobrevin alpha)
- OLFML2B (olfactomedin like 2B)
- EVL (Enah/Vasp-like)
- ERGIC3 (ERGIC and golgi 3)
- CEP135 (centrosomal protein 135)
- AASS (aminoadipate-semialdehyde synthase)
- ARHGAP25 (Rho GTPase activating protein 25)
- LYRM1 (LYR motif containing 1)
- MVB12B (multivesicular body subunit 12B)
- CCL19 (C-C motif chemokine ligand 19)
- AMIGO2 (adhesion molecule with Ig like domain 2)
- BCORL1 (BCL6 corepressor like 1)
- SYNRG (synergin gamma)
- CDHR1 (cadherin related family member 1)
- EP300 (EP300 lysine acetyltransferase)
- EDEM3 (ER degradation enhancing alpha-mannosidase like protein 3)
- AKIRIN2-AS1
- CLN3 (CLN3 lysosomal/endosomal transmembrane protein, battenin)
- POLD4 (DNA polymerase delta 4, accessory subunit)
- ANXA2P2 (annexin A2 pseudogene 2)
- BNC2 (basonuclin zinc finger protein 2)
- ABCE1 (ATP binding cassette subfamily E member 1)
- C11ORF48
- PMM2 (phosphomannomutase 2)
- SMC1A (structural maintenance of chromosomes 1A)
- ADRA1A (adrenoceptor alpha 1A)
- GYS1 (glycogen synthase 1)
- HNRNPH2 (heterogeneous nuclear ribonucleoprotein H2)
- HBS1L (HBS1 like translational GTPase)
- CRBN (cereblon)
- PTPN6 (protein tyrosine phosphatase non-receptor type 6)
- CD81 (CD81 molecule)
- CD93 (CD93 molecule)
- AOX1 (aldehyde oxidase 1)
- TMEM258 (transmembrane protein 258)
- ASF1A (anti-silencing function 1A histone chaperone)
- KANSL1L (KAT8 regulatory NSL complex subunit 1 like)
- ABAT (4-aminobutyrate aminotransferase)
- HLTF (helicase like transcription factor)
- ERLIN1 (ER lipid raft associated 1)
- ITSN1 (intersectin 1)
- ULK2 (unc-51 like autophagy activating kinase 2)
- RBMX (RNA binding motif protein X-linked)
- ZWINT (ZW10 interacting kinetochore protein)
- GBE1 (1,4-alpha-glucan branching enzyme 1)
- ITGB5 (integrin subunit beta 5)
- TLCD3A (TLC domain containing 3A)
- ANXA2P1 (annexin A2 pseudogene 1)
- HLF (HLF transcription factor, PAR bZIP family member)
- CAPZA2 (capping actin protein of muscle Z-line subunit alpha 2)
- DCAF6 (DDB1 and CUL4 associated factor 6)
- GNG5 (G protein subunit gamma 5)
- CLEC16A (C-type lectin domain containing 16A)
- ARID1A (AT-rich interaction domain 1A)
- CAPRIN1 (cell cycle associated protein 1)
- CREB3L1 (cAMP responsive element binding protein 3 like 1)
- APEH (acylaminoacyl-peptide hydrolase)
- HACD3 (3-hydroxyacyl-CoA dehydratase 3)
- PTK2B (protein tyrosine kinase 2 beta)
- LMO4 (LIM domain only 4)
- CYLD (CYLD lysine 63 deubiquitinase)
- ANKRA2 (ankyrin repeat family A member 2)
- F13B (coagulation factor XIII B chain)
- CGGBP1 (CGG triplet repeat binding protein 1)
- CASKIN2 (CASK interacting protein 2)
- ABHD2 (abhydrolase domain containing 2, acylglycerol lipase)
- MAP2K4 (mitogen-activated protein kinase kinase 4)
- ANKRD12 (ankyrin repeat domain 12)
- CCKAR (cholecystokinin A receptor)
- USP14 (ubiquitin specific peptidase 14)
- CASP1 (caspase 1)
- ASB4 (ankyrin repeat and SOCS box containing 4)
- CRAT (carnitine O-acetyltransferase)
- C6orf62 (chromosome 6 open reading frame 62)
- ALDH3A1 (aldehyde dehydrogenase 3 family member A1)
- FBXL6 (F-box and leucine rich repeat protein 6)
- DTL (denticleless E3 ubiquitin protein ligase adapter)
- DUSP26 (dual specificity phosphatase 26)
- FAH (fumarylacetoacetate hydrolase)
- ADAM23 (ADAM metallopeptidase domain 23)
- INAVA (innate immunity activator)
- MYO10 (myosin X)
- ABCA1 (ATP binding cassette subfamily A member 1)
- AMT (aminomethyltransferase)
- HEBP1 (heme binding protein 1)
- KIRREL1 (kirre like nephrin family adhesion molecule 1)
- CEP76 (centrosomal protein 76)
- PROS1 (protein S)
- ESR1 (estrogen receptor 1)
- IL16 (interleukin 16)
- CLCN3 (Cl-/H+ antiporter 3)
- SOX11 (SRY-box transcription factor 11)
- BTN3A3 (butyrophilin subfamily 3 member A3)
- ABCC6 (ATP binding cassette subfamily C member 6)
- LOXL1 (lysyl oxidase like 1)
- CACFD1 (calcium channel flower domain containing 1)
- GOSR2 (golgi SNAP receptor complex member 2)
- GYPA (glycophorin A (MNS blood group))
- SIGLEC8 (sialic acid binding Ig like lectin 8)
- ALDOB (aldolase, fructose-bisphosphate B)
- CCR3 (C-C motif chemokine receptor 3)
- SYNGR3 (synaptogyrin 3)
- CDH3 (cadherin 3)
- ARF6 (ARF GTPase 6)
- PCCB (propionyl-CoA carboxylase subunit beta)
- AMZ2 (archaelysin family metallopeptidase 2)

Down-regulated or lower (50):
DOCK6, GABBR2, DCUN1D4, NR2E3, CD80, ADD3, CEACAM1, ARL6IP4, COL4A3, TRAPPC6A, CLCNKB, DPF2, MTCL1, ADCK2, MGRN1, CASP10, ARIH2, WIPF2, ANK1, DNAJA2, KIR2DS5, TBC1D31, PVR, ANXA11, BBS9,
ATP2A3, BABAM2, NET1, ARHGAP35, CPA2, ATF5, LBR, WBP1L, PMS2P1, GREM2, ALDH6A1, ASMT, MSH6, DNAJC4, COX7C, TCERG1, AKR1C1, DOCK9, RASSF2, GAR1, GPR161, POP4, LRRC41, ATP6V0E1, CAPN3

Set: CPC009 MCF7 24H-BRD-K89224880-10.0
